Organism: Mus musculus
Source: Enrichr library RNAseq Automatic GEO Signatures Mouse
Set type: genes differentially expressed between conditions of a GEO RNA-seq study

Up-regulated or higher (250):
9930111J21Rik2, Acacb, Adamtsl4, Adar, Ahr, AI607873, Aldh1l1, Apobec1, Apod, Apol10b, Apol6, Apol9a, Apol9b, Arel1, Armc3, Art3, Asah2, Atf3, Atp6v0a2, B2m, Batf2, Bcl6, Bmp2k, Bst2, C1ra,
C1s1, C2, C4b, Capn5, Casp12, Casp4, Ccl5, Cd274, Cd47, Cd74, Clec2d, Cmpk2, Cp, Crem, Csf1, Csprs, Ctso, Ctss, Cxcl10, Cyp4v3, Daxx, Dhx58, Dkk3, Dock8, Dtna,
Dtx3l, Ecm1, Emb, Enc1, Eng, Erap1, Fbxo32, Fcgr4, Fn1, Fosl2, Furin, Gabrg2, Gas7, Gbp10, Gbp11, Gbp2, Gbp3, Gbp4, Gbp5, Gbp7, Gbp8, Gbp9, Rgs16, Gm12185, Gm12250,
Gm43302, Gm4841, Gm5970, Gm6548, Grn, Gsdmd, Gvin1, H2-Aa, H2-Ab1, H2-D1, H2-DMa, H2-DMb1, H2-Eb1, H2-K1, H2-T22, H2-T23, Helz2, Herc6, Hsd17b7, Ifi203, Ifi204, Ifi205, Ifi206, Ifi211, Ifi27,
Ifi35, Ifi47, Ifih1, Ifit1, Ifit2, Ifit3, Ifit3b, Ifitm3, Ifnar2, Igtp, Iigp1c, Il12rb1, Il18bp, Irf1, Irf2, Irf7, Irf9, Irgm1, Irgm2, Isg15, Isg20, Jak1, Jam3, Kazn, Kcna5,
Lgals3bp, Lgals9, Ly6a, Ly6c1, Mill2, Misp, Mlkl, Mndal, Mov10, Mpeg1, Mvp, Mx1, Mx2, Nmi, Nceh1, Nfix, Nlrc5, Nod1, Nub1, Oas1a, Oas1b, Oas1g, Oas2, Oas3, Oasl1,
Oasl2, Or2v1, P3h2, Pacsin1, Papln, Parp10, Parp11, Parp12, Parp14, Parp3, Parp9, Phf11d, Pik3ip1, Plaat3, Plekhm1, Pltp, Plxnc1, Pml, Pmp2, Pnp, Pnpla2, Ppfibp2, Prph, Psmb10, Psmb9,
Psme1, Psmf1, Ralgds, Rasa4, Rbm43, Rigi, Ripk2, Rmdn3, Rnasel, Rnf135, Zfp36, Rnf19b, Rnf213, Rnf31, Rsad2, Rtp4, Samd9l, Samhd1, Sbno2, Scarb2, Sema3g, Serpinb9, Serping1, Sh3bp2, Shank1,
Shisa5, Sipa1l1, Slamf8, Socs3, Sod3, Sorbs2, Xdh, Sp100, Sp110, Sp140, Stat1, Stat2, Stat3, Stxbp1, Synpo, Tap1, Tap2, Tapbp, Tapbpl, Tdrd7, Tent5a, Tgtp1, Tgtp2, Thbs1, Tlr3,
Tmem106a, Tmem140, Tmem229b, Tnfrsf21, Tor3a, Trafd1, Trim12a, Trim12c, Trim21, Trim26, Trim30a, Trim30d, Trim34a, Twsg1, Uba7, Ube2l6, Ubl7, Unc93b1, Usp18, Vwa5a, Xaf1, Zbp1, Zfp521, Zfp773, Znfx1

Down-regulated or lower (250):
Mat2a, Lmnb1, Polb, Mtfp1, Ca6, Tex30, Snrpe, Aif1l, Rbmxl1, Lsm8, Med21, Pbk, Tspan13, Psrc1, Ldha, Mcm7, Rab11fip4, Actr6, Med6, Hmgb3, Gm7488, Rell1, Tyro3, Ciapin1, Gm14322,
H2az1, Gm14494, Melk, Pdhx, Naa20, Ahcyl, Nudt21, Zfp575, Eme1, Eny2, Xtbd1, Kif18a, Cetn3, Cav2, Ei24, Pclaf, Nasp, Rab3il1, Sub1, Coxfa4, Ccnb1, Cenpp, Mrpl18, Vps29, Zfp1008,
Spag5, Tmem183a, Ss18l2, Gm14418, Atp6v1g1, Cdca3, Spsb4, Hoxa11, Rbm3, Ca14, Daam2, Gpr37, Mad2l1, Selenof, Pdk1, Med30, Tg, Klhdc2, Psmd13, Pcna, Rad51ap1, Gm14326, Cks1b, Pole2, Dcun1d5,
Cdca7, Aqp4, Hmgn2, Hmgb2, mt-Nd3, Mapk11, Srd5a1, Rfc4, Ccne2, Spc24, Igfbp4, Sephs2, Fkbp4, Ccnb2, Psmc3ip, Bub1, Tacc3, Gm14419, Hspa14, Itpa, Gsta1, Mrps33, Mmd, Eef1e1, Tm4sf1,
Ahcy, Ybx1, Nip7, Ddx39a, Xlr3c, Sptssa, Alyref, Mcm2, Uchl3, Gm14295, Ppp1ccb, Sdc1, Mcm8, Cavin2, Gm14434, Haus7, Adk, Dhfr, Kifc1, Pdcd10, Immp1l, Uhrf1, Nup85, Vegfa, Nudcd2,
Pimreg, Aldh1a3, Gsdmc, Asf1a, Tenm4, Gm14410, Ppp1r8, Mapk12, Gng10, Cep78, Ska3, Kif24, Gm28438, Rps27l, Nt5dc2, Ndufc2, Traip, Timm8a1, Cenpa, Pald1, Gcdh, L3hypdh, Cdca4, Get1, Ptma,
Ska1, Tead2, Cdc20, Abracl, Pdhb, Tuba1b, Gm13237, Prdx4, Cinp, Shmt1, Sapcd2, Lsm5, Dut, Vma12, Cth, Zfp958, Gnpnat1, Xrcc2, Cacybp, Serp1, Chaf1b, Kank4, Cep72, E330034G19Rik, Pfdn4,
Sf3b6, Sgo1, Orc6, Gls2, Cip2a, Mcm5, Srsf7, Kif22, Cdk1, Hemk2, Megf6, Exosc8, Tipin, Cenpq, Ass1, Arl6ip6, Ncaph2, Eid1, Fbxo5, Vmn1r181, Tfdp1, Srp9, Glrx3, C1d, Rfc5,
Gm14305, Taf1d, Idh2, Orc1, Depdc1a, Gpn3, Dera, St6galnac3, H1f0, Cks2, Gm6710, Rapgef3, Knstrn, Ube2c, Tomm5, Gcsh, Znhit3, Hvcn1, Fez1, Tyms, Gtf2h2, Tk1, Fam162a, Rap1a, Kif15,
Vma22, Ccdc34, Mis18a, Nanos1, Frmd3, Rbis, Actl6a, Mex3b, Gtf2a2, Rpa3, Trpm1, Birc5, Sack1d, Rcc1, Recql4, S100a4, Cenpk, Fkbp3, Ak6, Cdc25b, Stmn1, Polr2k, Bnip3, Dars2, Magoh

Gene list: B16F10 Melanoma Untreated Ifn-Gamma GSE106390 1
Study: GSE106390
